BRD-A76490030_2-[(chloroacetyl)(3,4-dimethylphenyl)amino]-N-cyclohexyl-2-pyridin-3-ylacetamide_VCAP_24.0_h_10.0_um
Homo sapiens, Harmonizome dataset LINCS L1000 CMAP Signatures of Differentially Expressed Genes for Small Molecules

Set type: small molecule perturbation
Association: gene-small molecule associations by differential expression of gene following small molecule perturbation
Measurement: gene expression by L1000 assay

Increased expression (72):
1060P11.3, ABCA8, ADAMTS5, AKR1B10, ANXA10, BEX1, CCND2, CD24, CD36, CD44, COL15A1, CYB5R2, DMD, DNAJB4, DST, ETV1, FBXO11, FGF2, FGL2, FHL1, FRY, GABBR2, GATM, GPM6B, GPRASP1,
HMOX1, HSPA1A, HSPA6, IGF2BP3, IGFBP5, IL1RN, IL6ST, KANK1, KRT6A, LIPG, LY96, LYN, MARCKS, MEF2C, MINDY1, NAMPT, NAV2, NQO1, NR4A2, NTRK2, PCDH7, PEG3, PGAP1, PHLDA1, PLK2,
POSTN, PTHLH, RHOBTB3, ROBO1, S100A8, SERPINA1, SERPINA3, SERPINB5, SERPINF1, SFRP1, SGK1, SLC2A3, STC1, SWAP70, TF, TGFA, TMT1A, TRIM22, VCAN, VLDLR, VNN1, ZIC3

Decreased expression (116):
BGN H1-0 P4HTM DCXR IGFBP2 LAPTM4B PPP3CA CD47 TBCB PHGDH CHERP KLK3 COPE COMT FGFR3 GALNT7 DUSP1 POLD2 ACACA DRAP1 MAGED1 NIPSNAP1 AGR2 TAPBP MARCKSL1
AMD1 SFTPA2 RRBP1 COLGALT1 ACLY PTMS CAPZB UBE2S GPI GATA2 ANXA11 PYCR1 PTGDS TRIM28 TYMS GTF3A MIF SPDEF RBM42 RPN1 ACSL1 ATP5F1E HSD17B11 ZNF146 GNAS
TARP ODC1 CCND1 TRAPPC3 LYPLA1 RGS10 AKR7A2 LY6E LBR MCOLN1 ABCC4 AP2S1 CDC42 CAPNS1 BASP1 HOXA10 CDK19 POLR2I RPL36 PKN1 POLR2L G3BP1 BEX3 UBE3C CP
GDF15 CASP7 GLOD4 DHCR24 TSPAN4 GUSB SLC26A2 COL6A2 TSC22D1 CD320 RAE1 MSMB RAMP1 KRT18 NKX3-1 FADS2 LSM4 CKB MACROH2A1 STUB1 PTOV1 ESD PPP1R13B HMG20B REXO2
PCBD1 TGM2 TAX1BP3 YWHAQ ACAT1 ARPC4 PCNA TM9SF3 MPST MAZ AKT1 ST7 TST PRDX6 FASN GOLM1
